# 6hr methyldopa

Organism: Rattus norvegicus
Source: Enrichr library TG GATES 2020
Set type: genes differentially expressed in rat or human cells and tissues after a compound
Resource: https://toxico.nibiohn.go.jp/english/

Genes (128):
- Lgr4 (leucine-rich repeat-containing G protein-coupled receptor 4)
- Mvd (mevalonate diphosphate decarboxylase)
- Cotl1 (coactosin-like F-actin binding protein 1)
- Ndufaf4 (NADH:ubiquinone oxidoreductase complex assembly factor 4)
- Scly (selenocysteine lyase)
- Krt79 (keratin 79)
- Tsc22d1 (TSC22 domain family, member 1)
- Med27 (mediator complex subunit 27)
- Ankrd33b (ankyrin repeat domain 33B)
- Ddx21 (DExD-box helicase 21)
- Inhba (inhibin subunit beta A)
- Gpcpd1 (glycerophosphocholine phosphodiesterase 1)
- Kat2b (lysine acetyltransferase 2B)
- P2rx4 (purinergic receptor P2X 4)
- Atl2 (atlastin GTPase 2)
- Hacl1 (2-hydroxyacyl-CoA lyase 1)
- Ctps1 (CTP synthase 1)
- Sowahc (sosondowah ankyrin repeat domain family member C)
- Armc1 (armadillo repeat containing 1)
- Fitm2 (fat storage-inducing transmembrane protein 2)
- Fmo3 (flavin containing dimethylaniline monoxygenase 3)
- Wsb1 (WD repeat and SOCS box-containing 1)
- Abhd13 (abhydrolase domain containing 13)
- Dhcr7 (7-dehydrocholesterol reductase)
- Pfkfb1 (6-phosphofructo-2-kinase/fructose-2,6-biphosphatase 1)
- Exoc5 (exocyst complex component 5)
- Acsm2 (acyl-CoA synthetase medium-chain family member 2)
- LOC102548022 (uncharacterized LOC102548022)
- Rapgef4 (Rap guanine nucleotide exchange factor 4)
- Cobl (cordon-bleu WH2 repeat protein)
- Trmt61a (tRNA methyltransferase 61A)
- Insig2 (insulin induced gene 2)
- Slc35d2 (solute carrier family 35 member D2)
- Slc25a15 (solute carrier family 25 member 15)
- Atxn1l (ataxin 1 like)
- Nampt (nicotinamide phosphoribosyltransferase)
- Mterf2 (mitochondrial transcription termination factor 2)
- Rhbdf1 (rhomboid 5 homolog 1)
- Zfpm1 (zinc finger protein, multitype 1)
- Rtn4 (reticulon 4)
- Ddx5 (DEAD-box helicase 5)
- Ablim3 (actin binding LIM protein family, member 3)
- Dhx36 (DEAH-box helicase 36)
- Kcnh1 (potassium voltage-gated channel subfamily H member 1)
- Anxa3 (annexin A3)
- Ssx2ip (SSX family member 2 interacting protein)
- Got1 (glutamic-oxaloacetic transaminase 1)
- Tnfaip8l1 (TNF alpha induced protein 8 like 1)
- Insig1 (insulin induced gene 1)
- Rnf125 (ring finger protein 125)
- Sec23b (SEC23 B, COPII component)
- Acly (ATP citrate lyase)
- Ube2o (ubiquitin-conjugating enzyme E2O)
- Stard13 (StAR-related lipid transfer domain containing 13)
- Chlsn (cholesin)
- Nnmt (nicotinamide N-methyltransferase)
- Exph5 (exophilin 5)
- Gngt2 (G protein subunit gamma transducin 2)
- Wdr43 (WD repeat domain 43)
- Abhd3 (abhydrolase domain containing 3, phospholipase)
- Slc41a3 (solute carrier family 41, member 3)
- Selenos (selenoprotein S)
- Dnajb9 (DnaJ heat shock protein family (Hsp40) member B9)
- Acat2 (acetyl-CoA acetyltransferase 2)
- Cyp7a1 (cytochrome P450 family 7 subfamily A member 1)
- Aimp1 (aminoacyl tRNA synthetase complex-interacting multifunctional protein 1)
- Thoc5 (THO complex subunit 5)
- Magi3 (membrane associated guanylate kinase, WW and PDZ domain containing 3)
- Ccnd1 (cyclin D1)
- Nfe2 (nuclear factor, erythroid 2)
- Gck (glucokinase)
- Il6st (interleukin 6 cytokine family signal transducer)
- Fam171b (family with sequence similarity 171, member B)
- Onecut1 (one cut homeobox 1)
- Asap2 (ArfGAP with SH3 domain, ankyrin repeat and PH domain 2)
- Bcl6 (BCL6, transcription repressor)
- Snx11 (sorting nexin 11)
- Arhgap6 (Rho GTPase activating protein 6)
- Sqor (sulfide quinone oxidoreductase)
- Carhsp1 (calcium regulated heat stable protein 1)
- Por (cytochrome p450 oxidoreductase)
- Eif4ebp3 (eukaryotic translation initiation factor 4E binding protein 3)
- Prkaa1 (protein kinase AMP-activated catalytic subunit alpha 1)
- Pabpc1l2a (poly(A) binding protein, cytoplasmic 1-like 2A)
- Crebzf (CREB/ATF bZIP transcription factor)
- Mcpt1 (mast cell protease 1)
- Nolc1 (nucleolar and coiled-body phosphoprotein 1)
- Rbm39 (RNA binding motif protein 39)
- Tmed5 (transmembrane p24 trafficking protein 5)
- Edem1 (ER degradation enhancing alpha-mannosidase like protein 1)
- TCPM1
- B4galt5 (beta-1,4-galactosyltransferase 5)
- Wasl (WASP like actin nucleation promoting factor)
- Timm9 (translocase of inner mitochondrial membrane 9)
- Gclc (glutamate-cysteine ligase, catalytic subunit)
- Akip1 (A-kinase interacting protein 1)
- Rnf113a2 (ring finger protein 113A2)
- Lurap1l (leucine rich adaptor protein 1-like)
- Ccnl2 (cyclin L2)
- Trmt6 (tRNA methyltransferase 6 non-catalytic subunit)
- Sqle (squalene epoxidase)
- Lims2 (LIM zinc finger domain containing 2)
- Mid1ip1 (MID1 interacting protein 1)
- Aqp8 (aquaporin 8)
- Gmps (guanosine monophosphate synthase)
- LOC100912093
- C1h6orf120 (similar to human chromosome 6 open reading frame 120)
- Prkag2 (protein kinase AMP-activated non-catalytic subunit gamma 2)
- Slc13a4 (solute carrier family 13 member 4)
- Gnl3 (G protein nucleolar 3)
- Il1r1 (interleukin 1 receptor type 1)
- Nup98 (nucleoporin 98 and 96 precursor)
- Parp16 (poly (ADP-ribose) polymerase family, member 16)
- Jund (JunD proto-oncogene, AP-1 transcription factor subunit)
- Fbxl17l1 (F-box and leucine-rich repeat protein 17 like 1)
- Gpam (glycerol-3-phosphate acyltransferase, mitochondrial)
- Slc22a23 (solute carrier family 22, member 23)
- Msh3 (mutS homolog 3)
- Eif1a (eukaryotic translation initiation factor 1A)
- Popdc2 (popeye domain cAMP effector 2)
- Nrep (neuronal regeneration related protein)
- Polr3e (RNA polymerase III subunit E)
- Nudt4 (nudix hydrolase 4)
- Slc19a2 (solute carrier family 19 member 2)
- Procr (protein C receptor)
- Pak1ip1 (PAK1 interacting protein 1)
- Ctdspl (CTD small phosphatase like)
- Prelid2 (PRELI domain containing 2)
